GATA6 (DataSet_03_108)
Homo sapiens, KnockTF

Method: differential expression after knockdown or knockout of a transcription factor or cofactor; direction is not given

Most changed genes, in the source's order (500):
LRP1B, KRTAP3-1, S100A9, GIMAP2, LOC100132891, ZNF674, KRT81, IL2, TRPC5, FREM2, LOC1720, KCNJ13, SFTA3, IFI44L, CST7, DPY19L2, DPY19L2P3, CD69, ZNF610, CFAP90, GPR146, ZNF804B, SPATA1, REG1CP, FLJ39080,
SI, ABCC6P1, EGFLAM, IL33, ZBBX, LRRC31, FRMPD1, GTPBP10, OR1E1, TGFB1I1, SNTN, CHRNB4, MGC2889, NID2, MBL2, PIRT, SH3GL2, AQP8, ADAMTSL5, ZBED2, ADAM3A, S100A12, CPNE8, APOA2, TTC29,
MAP1LC3B2, EGFEM1P, NPTX2, MSTN, TEX14, TERB2, OR6A2, MRC1, CRTAM, HTRA4, CD177, RGS17, SPMIP5, PXT1, PCDHB8, F13B, TRIM17, CD83, RBP2, NUP210L, PROM1, KIAA1210, OR2A4, TXK, NTNG2,
BARX1, APOBEC2, CRISPLD1, REG4, CCDC54, CSF2RB, KRT6A, SCGB1D2, LOC253573, HMCN1, TLR1, NLRP5, CHGA, ADGRG7, CDC14C, GCNT4, FREY1, LRRC2, WDR17, DNAI7, LOC154872, GCG, IHH, FGF7P3, PREX2,
CRYAA, PALM, TCEAL2, GPR82, HERC5, FGB, EN1, TCF24, VN1R2, CCDC89, QPCT, RASSF9, KRT35, SHPRH, NCKAP5, MAGEA12, NLRP8, MS4A6E, ADGRD1, RELN, KRTAP13-1, HSD11B1, SLC23A1, ARHGAP36, CSRP3,
CRHBP, ANXA10, SULT2A1, FBXO43, RBM11, MYPN, FBLN7, CLGN, CXCL17, SPATA31G1, OLIG3, TMSB4Y, JAM2, RGN, SPRR1B, TXLNB, LINC01551, SPMAP1, LHFPL3, CAV3, DCST2, CHST10, ABCG5, CFAP47, GPX7,
CHST4, MUCL1, LOC285627, PKIB, SLC10A4, DPYD, MTNR1A, DUOX2, FRMD7, ASZ1, LY6D, SPRR1A, GAL3ST3, PIK3R6, ZNF705G, MMP1, CASQ2, MLF1, TMEM154, CXCL6, PRSS35, KRT23, SAGE1, CRYGC, CRYGA,
SLC17A8, TBX15, EXTL1, CIMAP2, SVOPL, PDCD4, COX7B2, CCDC80, BAALC, SNAI3, PCDH8, IFNB1, FAM66D, ANXA5, TMEM170B, CNDP1, HSD3B1, IFNA2, PACRG, OR2B2, KRT31, KRT20, MAGEB3, LINC01590, LOC286083,
LOC283194, CLCA4, PRKACG, IL26, TCAM1P, F10, SUSD5, DUOXA2, ABCG4, CMTM2, OLFM3, MAP2, RAB4B, MIR17HG, KRTAP19-1, FAM186B, CHRM5, KLHL32, GIMAP4, PRICKLE2, PI3, SAMD4A, INSM1, NAA11, LOC154761,
HSF5, CAPSL, OR6W1P, TTTY13, AWAT1, OR7A10, XKR4, ARHGAP28, BEX4, PDGFC, HSD17B3, KRT14, DUSP23, NXPH1, PAMR1, SCG3, PCBP3, SAXO2, RIT2, BLNK, PEG3-AS1, SSX2B, ZIM3, ABCG8, CCR5,
PLA1A, ZNF175, HTR1D, CEACAM8, CCL1, SLC39A12, SLC12A1, ATP6V0A4, SETD1A, SRPX2, GJA1, GKN1, MIR194-2, PTGS2, STK31, GRPR, ARHGEF6, AASS, CD300C, MAP3K15, DEFB125, CCDC102B, MYBPC2, RSPH9, HOXA5,
CCDC190, LINC01587, FABP4, CAGE1, MCC, SOST, PCDHB3, RLBP1, SRRM5, RSPO1, ZIC2, KRT32, BACH2, LMX1A, RGS5, SPATA16, KIF2B, PLA2G2A, PLP1, SERPINA4, RYR1, KATNAL2, CELA3B, LOC441601, SERPINA7,
ADAMTS18, RSAD2, NXF3, CST9L, GPR171, BEND5, SNAI2, ANO4, SCRG1, VTCN1, EVI2A, MGC16025, EFCAB5, GABARAPL3, GRIK4, C20orf141, MSI1, LCN15, ITM2C, MIR646HG, CD96, SLIT3, CTNNBIP1, H4C13, SPP1,
CTAG2, CIMAP1C, WFDC13, C1QTNF4, PALM2AKAP2, C20orf173, BMX, TYROBP, WNT1, BTF3P11, BNIPL, UBE2E2, CPB1, HTR2C, C8B, SFRP4, TBR1, HAVCR1, RAD9B, PRSS12, DYNLT5, ADAM2, CER1, COLEC11, FIMP1,
WFDC10B, ANKRD7, HOXD12, HS3ST2, RBM24, C7orf57, SOHLH2, NPR3, TECRL, CA6, CCL11, ATP4A, PPFIA2, HOTAIR, CRYAB, SLC26A9, VPREB3, FOXF1, MAGEC3, ZNF549, CES1P1, CLCN1, RPS4Y1, AADAC, ZNF157,
TNFSF4, TIPE3, FSCN2, BFSP2, TSPYL6, SPMIP2, CD5L, ATOH1, GLYATL2, F9, CCIN, CDH16, IFNA1, COL25A1, HBM, EDDM3B, PTPRZ1, SPAG11A, TEDDM1, ADGRE1, CR1L, PDE4D, LRP2BP, KRTAP4-4, DEPDC7,
CYTIP, ZNF658, SRSF12, ZACN, ADH7, PODXL2, UGT2B4, MXRA5, HKDC1, BLID, TEKT2, CACNG1, PNOC, P2RY14, SMR3A, NUDT19, ZNF876P, SNRPN, SLC22A3, SLFN12, ANXA1, SALL1, QRFPR, C2orf80, HERC6,
TNFAIP3, SEMA3D, C16orf54, KCNIP1, ANGPT1, CGA, BBS5, ST6GAL2, UBE2QL1, OR10A5, SLITRK6, MAJIN, PSORS1C2, KCNK16, ZNF470, INTS4P1, SLIRP-OT1, SLC12A5, GALNT14, ANKRD6, B3GALT2, SPMIP8, QPCTL, POU4F1, S100Z,
CDR1, CLEC2L, IL40, CHADL, DEFB127, CCNA1, PROX2, HSD17B2, IGLON5, SLC38A5, LY86, LTK, ZNF649, GPR3, POU6F2, GIMAP7, GBP4, CD93, SLURP1, SPOCD1, RXFP2, TBC1D2, MRPL45P2, FAM47B, RYR2,
CD38, KLK7, FMO1, GSX2, GKN2, GDF2, PEX11G, NR5A1, HTR7, NRG4, CHODL, FOXL2, S100A5, IFNA10, CRNN, CYP7A1, DCAF4L1, IFNA8, CCDC70, APOA4, PDE6H, PSG5, OR5J2, PPP3R2, LONRF2
